Gene list: clindamycin-5815
Species: Homo sapiens
Database: Harmonizome dataset CMAP Signatures of Differentially Expressed Genes for Small Molecules
Set type: small molecule perturbation
Association: gene-small molecule associations by differential expression of gene following small molecule perturbation
Measurement: gene expression by microarray

Increased expression (100):
ADAM12, ADARB1, ADRA1A, AGFG1, ANP32A, ARID1A, ASIC3, BTF3P11, C5AR2, C8A, CCPG1, CDC14A, CDH6, CDK17, CEMP1, CHMP6, CITED2, CNGB3, CNIH3, CRELD1, CSPP1, CTSF, DUSP9, EPAS1, EPHX2,
EVI5, FGF18, FN1, FNDC3A, GAD2, GGA2, GJA8, H3C8, HOXA4, HOXC11, IFT38, IGL, IQCK, IRAK4, JRK, KCTD13, KIF1A, KRIT1, LPAR2, LYRM9, MAPT, MBNL2, MCF2L, MST1, MTCL2,
NCR2, NEK11, NF1, NR4A2, NRXN3, PATJ, PEX10, PHC1, PIK3R2, PLEK, PPP5C, PTPN21, QRSL1, QTMAN, QTRT1, RAPGEF5, RGS12, RPL7, RPRM, RPS3A, RUNX1, SALL2, SENP5, SGCD, SGSM3,
SH3BP2, SLC23A2, SLC2A1, SMYD2, SOS2, SPAM1, SPON1, STC1, TAGLN3, TINAGL1, TNFRSF10B, TNFRSF25, TNFSF18, TNIK, TPD52, TPMT, TRIM23, TRIM62, TSKU, TUBA3C, TUBGCP3, TUBGCP5, UBTD1, ZNF407, ZNF552

Decreased expression (98):
BDH2 SUOX LRFN3 H2AC13 WDR37 MGAT4A ABCF3 CORT TOR4A STAG3 GALNT14 IRF9 RECQL4 MAST3 NRSN2 PAN2 GINS4 DCAF10 USP32 ZNF91 TRAPPC6A CWC25 ZNF84 COBL AP3M2
TNNI3 HYAL3 PPP1R3C ZNF426 STEAP4 KCTD7 DOCK1 DNAJC28 MNX1 C1orf56 PDXDC1 UNKL PRR3 SPAG4 XAB2 RNF25 SNHG3 TNS2 NTHL1 DDIT3 ZNF430 PRR15L PACSIN3 PAK6 LOC100286895
ZNF273 DNAL4 GALNT6 KLHL27 LMBR1L TNK1 TOP6BL RGS19 PACS1 CIRSR ELOVL4 CINP HIVEP3 PLCB3 RAI2 USP27X ZNF767P CAPN5 H2AC8 BTF3P12 PRRG4 GUSBP3 GNB1L DAPP1 SLC9A1
XRCC2 KIRREL1 RCL1 DHX38 PLCD1 SLC22A5 GLI3 LRRK1 CXCL3 MT1M MUC3B SH3TC2 HERC5 DHX35 DRC8 SLC2A10 HDHD3 BNC2 CDADC1 WDR76 FAAP100 ZNF652 H2BC11
